Organism: Homo sapiens
Source: Harmonizome dataset NIBR DRUG-seq U2OS MoA Box Gene Expression Profiles
Set type: drug perturbation
Association: gene-drug perturbation associations by differential expression of gene following drug perturbation
Measurement: gene expression by RNA-seq

Increased expression (1):
- CASP4 (caspase 4)

Set: AD-34-WD27_10uM
Dose=10uM, 7-Bromo-1,2,3,4-tetrahydroisoquinoline, Phenylethanolamine N-methyltransferase inhibitor targeting PNMT (Novartis, 10729255)
Link: https://pubchem.ncbi.nlm.nih.gov/compound/10729255
